Organism: Mus musculus
Source: Enrichr library RNAseq Automatic GEO Signatures Mouse
Set type: genes differentially expressed between conditions of a GEO RNA-seq study

Up-regulated or higher (250):
2810408A11Rik, A830005F24Rik, Abcb11, Acaa1b, Adh1, Ahcyl, Ahsg, AI467606, Akr1c6, Alb, Aldh1a1, Aldh1l1, Aldh2, Aldob, Ambp, Ampd3, Amy2a2, Amy2a3, Amy2a4, Angptl4, Aox3, Apcs, Apoa1, Apoa2, Apoa5,
Apob, Apoc1, Apoc3, Apoh, Apon, Aqp3, Arl11, Arl5c, Arpc3, Asgr1, Atp6v0a1, B3galt4, BC035044, Bhmt, Bmf, C3, C4b, C8g, Ccdc71, Cd151, Cd22, Ces1b, Ces1c, Ces2a, Ces2d-ps,
Ces3a, Ces3b, Cfb, Cfhr2, Clec4g, Clps, Copz1, Cp, Cps1, Cxcr5, Cym, Cyp1a2, Cyp2a12, Cyp2c29, Cyp2c37, Cyp2c40, Cyp2c50, Cyp2c69, Cyp2c70, Cyp2d10, Cyp2d26, Cyp39a1, Cyp3a11, Cyp3a25, Cyp3a41a,
Cyp3a44, Cyp4a10, Dcn, Dennd2b, Efna1, Eif4a-ps4, Elf2, Elovl2, Eno1b, F2rl1, F5, Faap24, Fabp1, Fcrl1, Fcrlb, Fetub, Fga, Fgb, Fgg, Fut7, G0s2, Galnt14, Gc, Gm13285, Gm14469,
Gm15515, Gm28438, GM29236, Gm5641, Gm9949, Gpr15, Gpr155, Gulo, Hamp, Hamp2, Hebp1, Hmgcs2, Hmox1, Hp, Hpd, Hpx, Ier3, Ifit1bl1, Ift70a1, Igf1, Igkv12-44, Itga2, Itih1, Itih2, Itih3,
Itih4, Kng1, Lcmt2, Leap2, Lef1, Lmntd1, Lrg1, Maob, Mapk12, Mat1a, Mbl2, Mgst1, Mpst, Mtarc1, Mug1, Mug2, Mug3-ps, Mug7-ps, Mup10, Mup14, Mup17, Mup18, Mup19, Mup2, Mup3,
Mup7, Mup9, Nat8f2, Npm3, Nr1h3, Nsg2, Nt5e, Orm1, Orm2, Otc, P3h4, Pah, Paqr9, Pck1, Pde6b, Pdlim1, Pigr, Pim2, Pipox, Plg, Plpp3, Pltp, Rbp4, Pon1, Prickle2,
Prpf19, Ptk2, Ptpn23, Tns1, Pzp2, Rab39b, Rdh7, Rgn, Rnf39, Saa1, Saa2, Sco2, Sec14l2, Sell, Serpina1a, Serpina1b, Serpina1c, Serpina1d, Serpina1e, Serpina3k, Serpinf1, Serpinf2, Serping1, Sidt1, Slc16a5,
Mup1, Slc25a47, Slc27a2, Slc27a5, Slco1b2, Slpi, Snai3, Snca, Snrpn, Ssc4d, Stpg1, Sult1a1, Sult2a8, Sult3a1, Syngr3, Tdg-ps2, Tm9sf2, Tmem109, Tmem186, Tmem221, Tmem265, Tmod4, Tmt1b, Tnfaip8l2, Tnfsf8,
Tpt1-ps3, Trf, Trim12c, Trim30c, Ttc13, Ttr, Ugt2b36, Ugt2b5, Uox, Urah, Vtn, Vwa3b, Wfdc21, Wnt2b, Zfp1004, Zfp319, Zfp458, Zfp493, Zfp59, Zfp597, Zfp719, Zfp748, Zfp87, Zfp882, Zswim1

Down-regulated or lower (250):
Abhd2, Acot2, Actb, Akap13, Alkbh5, Arglu1, Arid1a, Arl4a, Aspm, Atg9a, Atp8a2, B4galt1, Bambi, Bbip1, BC107364, Bcl2a1b, Bcl2a1d, Bcl2l15, Bhlhe40, Birc6, Bmp2k, Btg1, Btg3, Carf, Cbx3,
Ccdc136, Ccdc6, Ccl3, Ccl4, Cd28, Cd40lg, Cd69, Cdk6, Cdkn1b, Cebpb, Cenpf, Cfap126, Cfap20, Cfap77, Chchd7, Clspn, Cnpy4, Col1a1, Coq10b, Cplane1, Csrnp1, Ctla4, Cul3, Cxcr4, Dctn4,
Ddhd2, Ddx3x, Dennd4a, Dnajb9, Dpp6, Dtl, Dusp1, Dusp2, Dusp5, Dusp6, Edaradd, Egr1, Enthd1, Epha5, Erdr1x, Etv3, Fabp5, Fasl, Fos, Fosb, Fosl2, Foxo3, Frmd4b, Furin, Gadd45a,
Gatad1, Glcci1, Gm10136, Gm12901, Gm13397, Gm13622, Gm15215, Gm15801, Gm16042, Gm16200, Gm17971, GM20721, Gm27178, Gm34248, Gm42715, Gm43058, Gm44958, Gm45062, Gm4775, Gm5611, Gm7496, Gm8783, Gm8797, Gm8818, Gm9208,
Gm9294, Gm9830, Gnb1, Golt1b, Gpr34, Gsk3b, H1f0, H3f3b, Haus3, Hbb-bh1, Hdac4, Hilpda, HIST1H2AP, Hnrnph1, Hnrnpl, Hnrnpul1, Hsp90ab1, Hspa1a, Hspa1b, Icos, Ifng, Impact, Ino80d, Inpp4a, Insig1,
Itpripl1, Kdelr2, Kdm6b, Klf4, Klf6, Klf9, Kmt2a, Ldlr, Lilrb4a, Lrp2, Lrrc58, Lrrtm2, Ltap1, Luc7l2, Lyrm4, Macroh2a1, Maff, Map3k8, Mbnl3, Mcmbp, Metrnl, Micu3, Myo1c, N4bp2l1, Ncapg,
Ncoa1, Ncoa3, Ncs1, Neurl3, Nfkbiz, Nim1k, Nipsnap2, Nmt2, Notch2, Nr4a2, Nr4a3, Nrep, Nsd3, Nup98, P2ry10, P2ry14, Paip1, Pdcd4, Pde3b, Pde4b, Pds5a, Pdzd8, Per1, Per3, Pfas,
Pim1, Pitpnc1, Plcxd2, Plekhg3, Plk2, Pnisr, Pnrc1, Polg2, Ppm1h, Ppp1r16b, Psmb11, Ptpn22, Rbm15, Rbm26, Rbm33, Rdh13, Rgcc, Rgs1, Rgs2, Rhno1, Ric1, Rnf7, RP23-385G14.1, Rpgrip1, Rpl10l,
Rpl35-ps1, Rps26-ps1, Rrh, Sap30, Sat1, Sema6a, Set, Sfpq, Sik1, Skil, Slc38a2, Slc39a1, Smc4, Sod1, Spry2, Srsf2, Ssr1, Stk17b, Suco, Sulf2, Taf7, Tagap1, Tcf20, Tex30, Thsd7b,
Tigit, Tiparp, Tmf1, Tnfaip3, Tpx2, Tra2a, Tra2b, Trat1, Tspyl1, Tubb5, Ubb, Ube2c, Ube2h, Uvssa, Vps54, Ybx3, Zc3hav1, Zfas1, Zfp369, Zfp36l1, Zfp36l2, Zfr2, Zmynd8, Znrf3, Zscan26

Set: Peripherally-Induced Resident Memory Cd8 GSE146077 1
Study: GSE146077
